Screen: Cell-essential genes in Ba/F3, Murine Interleukin 3 1 ng/mL
Species: Mus musculus
Database: BioGRID ORCS
Cells: Ba/F3 (Pre-B-Lymphocyte Cell Line)
Setup: Timecourse, 14 Doublings, Murine Interleukin 3 1 ng/mL
Phenotype: cell proliferation
Library: Mouse Two Plasmid Activity-Optimized CRISPR Knockout Library (CRISPRn, knockout, Cas9)
Format: Pool, negative selection
Genes scored: 18987
Analysis: Log2 Fold Change (L2FC)
Hit criterion: Score.1 (CRISPR Score (CS)) < -1.0
Study: Wang T (2017), PMID 28162770

Hits (3759):
Rps13, Rpl10, Rps23, Rpl7, Wdr43, Tkt, Eef2, Psma2, Rpl8, Rps4x, Rpp21, Eif6, Rpl23a, Rrm1, Psmc5, Lmo2, Rpl4, Rps29, Heatr1, Cbfb, Cdk1, Rps19, Rps15a, Utp15, Rpl18,
Arl2, Xab2, Magoh, Mbtps1, Rps8, Ybey, Rps16, Tubb5, Rpl9, Ppcdc, Psma4, Myl12b, Anapc11, Phf5a, Dctn5, Wdr46, Rpl23, Dbr1, Rps5, Sod1, Las1l, Rad51, Uba52, Sf3a3, Rps11,
Cse1l, Nelfb, Ube2l3, Sh3gl1, Rpl6, Ddx18, Bcs1l, Cct5, Tuba1b, Hsd17b10, Rpl32, Rpl13a, Eif2b1, Cpsf2, Rpl26, Paics, Rpl35a, Scd2, Uba2, Rpl10a, Cad, Rngtt, Prelid3b, Sf3a2, Vps29,
Hmgcs1, Snu13, Supt16, Fh1, Lsm6, Cdipt, Dusp5, Eif3i, Rpl36, Dhps, Pcyt2, Aldoa, Mrpl57, Rpl27a, Potefam3a, Polr2j, Eef1a1, Mars1, Trmu, Rps15, Rps17, Polr3a, Ddx55, Fars2, Gfpt1,
Sptlc2, Airim, Cct3, Mad2l1, Gins2, Smu1, Rps2, Rabggtb, Cycs, Nol11, Pelo, Nuf2, Banf1, Clp1, Polr2e, Mtif2, Hspe1, Cpsf3, Cfl1, Pgd, Dph6, Ndufs2, Birc5, Ciao3, Ldha,
Coasy, Nars1, Pfas, Pnpt1, Mcm7, Rpe, Ran, Trmt112, Psma7, Ddx27, Dhfr, Hspa8, Rpl15, Psmc1, Mrpl20, U2af2, Ppan, Rpl27, Plk4, Ppp4c, Rpl12, Psmb3, Sars2, Med20, Fau,
Ldb1, Cct8, Plk1, Polr3b, Dut, Lsm7, Polr2b, Imp3, Vps28, Mars2, Adsl, Wdr82, Eftud2, Mcm3, Pwp2, Polr2g, Phb2, Sumo2, Tcp1, Trappc1, Nsmce1, Ctps1, Ndufa1, Rpl5, Ube2n,
Prc1, Potefam3b, Tbca, Wee1, Eif4a3, Polr2l, Rfc3, Qars1, Gart, Umps, Uba1, Csprs, Kars1, Fcf1, Nme6, Sars1, Donson, Gfm2, Iars2, Gmppb, Ap2s1, Hnrnpu, Wars2, Cox20, Yars2,
H2bc11, Csnk2b, Tubd1, Rps6, Nle1, Supv3l1, Psmb6, Ggps1, Prmt5, Nutf2, Skic8, Smc3, Ahcy, Ddx56, Sec13, Hspa5, Mau2, Rpsa, Impdh2, Ddx49, Prpf8, Cct7, Tubgcp2, Dtymk, Snrpd1,
Cct4, Ubl5, Ak2, Mrps21, Psmc4, Atp6v1a, Cct6a, Rpl7a, Myc, Gtf2b, Dnm2, Tnpo1, Pak1ip1, Gpn2, Rps28, Speer4a2, Exosc6, Hif1an, Eefsec, Sf3b2, Ciao2b, Snrpd3, Ptpn23, Txnl4a, Alg2,
Grwd1, Mtg1, Psmg3, Rpl35, Rpl18a, Rpl19, Pars2, Mastl, Rad1, Glrx5, Polrmt, Fbxo5, Cltc, Vps25, Atp6v0c, Ppp6c, Nop9, Rpf2, Fdps, Wdr18, Psmb2, Kat8, Gpn3, Ago2, Fbl,
Iscu, Abcb7, Nip7, Rbbp6, Ube2i, Chordc1, Ppp2r1a, Chek1, Bap1, Thg1l, Hars1, Gpi1, Bud23, Sco2, Mthfd1, Dnm1l, Isca1, Atr, Kin, Atp1a1, Srp14, Dhdds, Polr1c, H3c3, Tuba1a,
Imp4, Eif2s1, Naa25, Rack1, Cct2, Smc2, Kdsr, Gapdh, Nfs1, Pola2, Hspd1, Dkc1, Snrpg, Ercc2, Sec61a1, Bub3, Pcna, Eif1a, Iars1, Dpagt1, Usp8, Chmp6, Atp6v1e1, Hspa9, Rps7,
Eif4a1, Atic, Napa, Kpnb1, Lars2, Ddx5, Rpl34, Rpl34-ps1, Ddx46, Srsf2, Snrpe, Qrsl1, Atp5f1a, Pole2, Ddx21, Exosc5, Rps24, Afg2b, Mrpl23, Mtrf1l, Cops4, Hgs, Nubp1, Eprs1, Rasa2,
Ssu72, Aurkb, Snrnp200, Rps3, Pmvk, Rpa1, Exosc7, Polr1b, Eif2b3, Rps25, Tars1, Gss, Mrpl41, Ptma, G6pdx, Chmp4b, Prelid1, Oxsm, Sptlc1, Gm1979, Gale, Gemin5, Dohh, Psma3, Etnk1,
Ddx54, Polr2a, Rpl37a, Eif1ad, Mtor, Dnajc17, Pafah1b1, Ruvbl2, Eif2s3x, Mrpl43, H3c7, Zmynd8, Pfdn2, Ruvbl1, Puf60, Mrps27, Mrpl47, Tardbp, Mvk, Utp4, Elac2, Nup85, Aars1, Pole, Utp23,
Tonsl, Exosc4, Rsl24d1, H4c17, Mecr, Cdk9, Gtf2a2, Snrpf, Rae1, Vps45, Utp6, Rft1, Cox6b1, Eif3b, Ddx6, Med12, Pfn1, Rpl3, Espl1, Ccnq, Tut1, Pelp1, Wdr5, Rpl11, Zpr1,
Pgk1, Polr2c, Ptpa, Fpgs, Rtcb, Ints9, Tyms, Aco2, Dap3, Ppcs, Hscb, Fntb, Guk1, Polr1a, Rbx1, Mettl16, Psmb7, Atad3a, Atp6v1b2, Nxt1, Actl6a, Timm50, Myl12a, Rptor, Vars1,
Psmb4, Sfi1, Smc1a, Cds2, Usp5, Xrcc3, Eif5, Bub1b, Pabpc1, Ppat, Taf2, Mat2a, Cfap20, Eef1e1, Tfb1m, Ppp1cb, Ddx11, Lrr1, Atp6v1d, Tufm, Me2, Scfd1, Nipbl, Brix1, Atp6ap1,
Rad21, Rpl13, Rplp2, H2ac8, Rpl24, Mvd, Dmac2, Erh, Gm15107, Pes1, Setdb1, Numa1, Ten1, Psmd4, Cenpl, Rcl1, Taf1c, Cebpz, Scap, Ykt6, H4c6, Ncbp2, Rars2, Sdhb, Rpl37rt,
Rps20, Nol9, Cdc37, Rpl7l1, Hspa14, Cox17, Pam16, Dync1h1, Bccip, Dcaf13, Ss18l2, Mrps14, Shq1, Vmp1, Ears2, Rbm8a, Dhx35, Gtpbp4, Tbl3, U2af1, Urb2, Timm23, Gatb, Ppp1r8, Tmem41b,
Ppp2ca, Vps16, Gclc, Wdr1, Slc35b1, Pcyt1a, Rps14, Etf1, Gnpnat1, Thoc3, Rhoa, Snrpd2, Htatsf1, Kri1, Cmtr1, Wdr12, Sepsecs, Farsa, Rnaseh2a, Hsd17b12, Med23, Wdr33, Smc6, Sf3b3, Nars2,
Ipo11, Lcmt1, Cdc16, Nedd8, Ccnb1, Flvcr1, Cdc123, Uqcr10, Pop7, Rps27l, Preb, Sf3a1, Mdm4, Ndufs5, Taf13, Eif2b5, Dctn6, Eif2b2, Dtl, Potefam3e, Wdr77, Cdc45, Ddb1, Mrpl4, Mrpl17,
Nampt, Ndufs7, Rcc1, Actr6, Psmd2, Ube2g2, Arpc4, Phb1, Brf2, Ap1m1, Atp5f1b, Ints11, Cenpo, Tpi1, Rpl37, Dnajc11, Supt6, Orc3, Rcc1l, Nat10, Mcm5, Zbtb11, Srp54a, Aasdhppt, Supt5,
Rps26, Ppa1, Oxsr1, Rab7, Polr3k, Mcm2, Capzb, Zfp600, Orc4, Cmip, Alg1, Vcp, Ncbp1, Txnl4b, Dcaf1, Bud31, Eno1b, Eno1, Ndc80, Ipo13, Sbno1, Ndufa2, Polr2h, Ccnk, Lsm4,
Slc25a26, Eif3d, Zbtb8os, Dhodh, Ndufaf8, Rpa3, Ttc4, Hemk2, Nup205, Adat3, Pot1b, Nsmce3, Tbcc, Gnb1l, Pold2, Slc25a3, Wdr36, Taf1a, Hinfp, Abce1, Uxt, Psmc6, Prmt1, Nelfcd, Mettl14,
Rbbp4, Nop16, Prpf6, Mcrs1, Mdm2, H2bc6, Mbtps2, Dis3, Crnkl1, Prim1, Nup160, Dad1, Ogt, Rad51d, Cdk4, Rpl28, Prpf3, Ddost, Mak16, Top2a, Dynlrb1, Cdk6, H3c4, Gpn1, Rabggta,
Slc38a2, Top3a, Chd4, Fen1, Ncaph, Dars2, Eif1, Mms22l, Snf8, Ciao1, Mrpl33, Kif11, Hbs1l, Dhx33, Mcm3ap, H3c2, Spout1, Racgap1, Atp2b1, Nup43, Polg2, Uhrf1, Tfdp1, Srsf1, Prpf4,
Gins3, Sf3b4, Ube3d, Micos10, Trappc3, Dld, Eif4e, Nsf, Max, Ufd1, Mtrex, Haus6, Rpl31, Mrpl53, Snapc5, Sephs2, Ddx47, Polr3h, Tars2, Cars2, Prorp, Rplp1, Rps21, Rps23rg1, Mrps25,
Ube2d3, Nvl, Trrap, Psma5, Ppp2r3c, Slc25a51, Tomm40, Abt1, Sbds, Mios, Aars2, Dlst, Mrps11, Cars1, H4c18, Chaf1b, Dph5, Dctn1, Actr3, Sf3b1, Hars2, Pik3r4, Gmps, Gtf3c5, Tinf2,
Pnkp, Mcts1, Atp5f1d, Sec22b, Tubg1, Ccnt1, Ireb2, Slc35a1, Mrpl37, Yeats4, Ftsj3, Pgam1, Snrpa1, Upf1, Arf1, Tubgcp3, Speer4a3, Rpl22l1, Rnf40, Uqcrb, Lonp1, Defa31, Defa23, Mtpap, Urb1,
Wdhd1, Cdc7, Mrps33, H2az1, Psmd14, Polr2d, Lamtor2, Crcp, Ccna2, Cactin, Polr2i, Acad9, H3c6, Msto1, Cenpi, Rnasek, Cops3, Mcm4, Psmg4, Rps27, Rps27rt, Ddx41, Ankrd52, Rfc5, Pdrg1,
Copb1, Ints14, Atpaf2, H2ac11, Wdr74, H4c4, Cdin1, Dhx30, Uqcc1, Med26, Gm9758, Rplp0, Zc3h4, Rpl29, Rrp12, Mipep, Cox15, Slc7a5, Cops2, Snapc4, Sptssa, Cstf1, Eif3c, H3c11, Acsl4,
Ndufv1, Ndufaf5, Lamtor1, Sap30bp, Selenoi, Ticrr, Emc1, Mrps35, Actb, Ccnd3, Rbm19, Dync1i2, Triap1, Ist1, H2bc15, Ndufb10, Lsm2, Gtf2f2, Rpl38, Nmd3, Noc2l, Lsm11, Rpia, Nsun4, Mrps24,
Tbrg4, Sf3b5, Mad2l2, Zcchc8, Dph1, Ogdh, Alg14, Uba3, Ndufb9, Atp6v0b, Clpp, Dph3, Polr1h, Gemin6, Vars2, Gtf2h2, Myb, Nhp2, Rad9a, Psmb1, Get3, Stk11, Rpl14, Mtg2, Top1,
H2ac15, Med8, Eif2s2, Exosc8, Mrpl15, Tti1, Ints4, Ngdn, Plrg1, Rpusd4, Nubp2, Ndufab1, Trmt61a, Ctc1, Bysl, Eif5a, Osgep, Sacm1l, Psma6, Ndufa8, Itsn2, Cox7c, Ppp1r10, H2bc8, Coq6,
Ndufs8, Esrra, Mrps2, Cdc27, Elob, Cox10, Rad17, Tamm41, Pcid2, Chaf1a, Pdap1, Idh3a, Dna2, Mfap1b, Mfap1a, Efl1, Rfc4, Ubb, Srsf3, Dhx8, Aurka, H3c1, Sf3b6, Znhit2, Gtf2h3,
LTO1, Tube1, Gne, Noa1, Lsm10, Nsa2, Rnpc3, Mrpl11, Gnl2, Rpp30, Med11, Mrpl54, Ubtf, Rttn, Utp25, Mrpl45, Gm14322, Cox5a, Zfp592, Actr2, Sin3a, Nae1, Zfp1006, Tcstv3, Orc5,
Lipt1, Mob4, Ppa2, Get1, Slc35a2, Gatc, Mis12, Ttc27, Tsr2, Psmd6, Med18, Mrpl28, Mcat, Cmas, Kif18b, Gtf2h1, Psmd7, Txn1, Tfrc, Gphr, Mcmbp, Egln1, Uba6, Tuba1c, Ikbkg,
Rrp1, Ppil1, Mrpl12, Atp5f1c, Mis18a, Bop1, Rps9, Coa7, Rad51c, Usp39, Ddx23, Nudcd3, Ecsit, A730008H23Rik, Cox18, Gtf3c3, Dhx9, Tango6, H4c14, Rps27a, Mre11a, Skp1, Gcn1, Ywhae, Ddx20,
Elavl1, Snap23, C1d, Cenpn, Cox19, Med24, Nrbp1, Sdhc, Nop56, Speer4b, Ubr5, Mrps6, Atp5mf, Pi4kb, Ppp4r2, Tma16, Hnrnpk, Npm1, Tmx2, Naa20, H3c13, Coa5, Mrpl39, Ppil4, Gtf3c1,
Fasn, Pi4ka, Eloc, Nans, Dhx37, Dhx15, Trappc5, Wdr3, Gins1, H4c11, Sdha, Vhl, Ssbp3, Tpt1, Mrpl46, Ddx24, Hcfc1, H3c8, Rps3a1, Hnrnpc, Arcn1, Xpo5, Tefm, Edc4, Rab5c,
Letm1, Nudt21, Psmc3, Zfp335, Rps18, Anapc2, Arpc3, Trub2, Pdxk, Stil, Mrps12, Snrnp40, Sdad1, Tedc1, Elof1, Suds3, Rangap1, Ndufb3, Ddx10, Trnt1, Srp19, Hdac3, Krr1, Telo2, Atp1b3,
Thap12, Lsm3, Gars1, Cenpm, Gfm1, Mrps16, Naa38, Riok1, Isg20l2, Rmp64, Kansl3, Fadd, Polr1g, Twnk, Naa15, Polr2f, Cdt1, Poc1a, Wdr25, Atp6v1g1, H2bc7, Ptms, Trmt10c, Haus1, Lsg1,
Skic2, Trappc4, Snapc2, Gtf2h4, Trappc8, Tsfm, Pabpn1, Ints3, Ddx52, Rrn3, Pdcd2, Pot1a, Traf2, Nelfa, Spc24, Prpf19, Fbxw11, Med22, Ints7, Coq8b, Yars1, Ncapd2, Gm17019, Lipt2, Aatf,
Cflar, Rpl32l, Rnf7, Med14, Setd1a, H3c10, Prpf38b, Yae1d1, Sys1, Mrpl13, Dhx29, Xrn2, Nop2, Iba57, Farsb, Tfap4, Incenp, Gemin4, Zfp980, Gm7609, Timeless, Ippk, Sp140l2, Cox4i1, Mrpl3,
Mrpl2, Speer4e1, Romo1, Brd4, Uxs1, Gm5797, Tnpo3, Dhx36, Cops5, Cnot3, Kif23, Nifk, Sp140, Kansl1, Rfk, Wdr83, Noc4l, Stn1, Gfer, Ptcd1, Pdcd6ip, Polr3e, Noc3l, Rabif, Tsg101,
Mrps30, Dynll1, Exosc1, Tbce, Pkmyt1, Afg2a, Fdx2, Ppil2, Pdpk1, Ndufa3, Tiprl, Peds1, Cwf19l1, Pggt1b, Mrpl52, Eif4g1, Mtbp, Nploc4, Eral1, Rprd1b, Atp6ap2, Psma1, Exosc9, Pold1, Rbm39,
Adat2, Pmpca, Ect2, Hnrnpf, Slu7, Pkm, Yeats2, Pmpcb, Ankrd11, Nol6, Cmtr2, Rwdd4a, Cep120, Uri1, Snrpc, Timm13, Fam50a, Prpf31, Sf1, Cep57, Snrnp25, Spin2-ps1, Spin2j, Wdr55, Ndufs1,
Txnrd2, Exosc2, Cinp, Eny2, Gins4, Sinhcaf, Cept1, Ugp2, Znhit1, Utp3, Polg, Ssbp1, Nsmce4a, Dctn2, Ndufaf3, Ebna1bp2, Nol10, Pop5, Suz12, Uqcrc2, H3c14, H3c15, Zfp268, Ep300, Rraga,
Snupn, Ctcf, Dnajc13, Nxf1, Psmd3, Lyrm4, Vps52, Mdn1, Nsmce2, Phf12, Tex10, Oip5, Srrd, Ints5, Yrdc, Cops6, Pold3, Gm10439, Ints15, Ptpn7, Eif2b4, Gemin7, Polr3c, Xpo1, Ppp1r7,
Ripk1, Aip, Gtf2e1, Dolk, Tprkb, Wdr75, Sae1, Dgcr8, Rtn4ip1, Igbp1, Cdk7, Trpm7, Wars1, Ubr4, Recql4, Rbm33, Sass6, Nbas, Alg11, Slc16a1, Kif14, Tbcd, Mrpl21, Gtf2e2, Rpp38,
Ncapd3, Sugp1, Xrcc2, Bub1, Cdc6, Thap11, Rfc2, Mrpl40, Cfap298, Smg5, Becn1, Naa35, Rpp14, Oxa1l, Ndor1, Bms1, Dars1, Rad50, Mettl3, Exoc8, Haus5, Alyref, Csnk1a1, Rpl36a, Rrp9,
Anapc10, Coa6, Skic3, Cdc23, Mrpl48, Mms19, Ess2, Exosc10, Pwp1, Oga, Hjurp, Speer4d, Naa50, Acaca, Lamtor4, H2bc9, Vps39, Aamp, Cdc20, Rint1, Mad1l1, H4c8, Cenpk, Psmd1, Polr1f,
Spc25, Ints13, Dr1, Ctr9, Ccnh, Tsen54, Serbp1, Atp5po, Prim2, Gml2, H2ac22, Luc7l3, Vps11, Psmd11, Pfdn6, Eif1ad8, Ssrp1, Ints2, Chmp3, Emg1, H2bc13, Snapc1, Cdc40, Efr3a, Gtse1,
Spdl1, Exosc3, Taf5, Tcstv4, Irf2bp2, Atp5pd, Mrpl30, Rbmx2, H2ac24, H2ac23, Actr10, Mrpl38, Yju2, Ndufa13, Ptcd3, Nadk, Rragc, Smc5, Tpx2, Kdg4, Ccnf, Tafazzin, Rbm22, Ncapg, Pdcd11,
Ncapg2, Rpn1, Cox6c, Ppp2r2a, Ndufb11, Kmt5a, Flii, Tsen34, Rars1, Ndufc2, Cnot1, Pgls, Cdca8, Cdan1, Thoc2, Ddx1, Ptbp1, Dctn3, Tomm22, Zfp985, Dnlz, Aqr, Tcstv2a, Gemin8, 4930567H17Rik,
Nup214, Mboat7, Pgs1, Rtf2, Psmd13, Mnat1, Ankrd49, Pcbp2, Nop53, Ppwd1, Nrf1, Srsf7, Cog7, Ubl5b, Pgm3, Coq3, Myh9, Ddx42, H2ac7, Tomm20, Arpc2, Taf1, Slc7a11, Trim41, Cyc1,
Atp5mg, Mcm6, Topbp1, Sart1, Rbm28, Nsd3, Virma, Dpy30, Denr, Banp, Atp5me, Vma21, Trit1, Ddx51, Gps1, Wdr24, Kctd5, Samm50, Mrpl22, Ddx19a, Pdcd7, Creld1, Thap1, Cap1, Psmc2,
Coq7, Coq5, 9030624G23Rik, Mrpl10, Rad54l2, Zbed4, Nup155, Cit, Lin9, Uso1, Ndrg3, Psmd12, Rrp36, Gemin2, Scgb1b20, Ankle2, Nob1, Htt, Sp110, Terf1, Ptpmt1, Ska2, Erdr1x, Mrps7, Pop1,
Rpl31-ps12, Mrpl34, Cenpp, Rnf31, Gata2, Uqcrc1, Gm20939, Stx5a, Ssbp4, Sdhd, Psmb5, Gtf3c2, Timm29, Ik, Wdr48, Ints1, Nop58, Utp18, Ipo7, Mrpl55, Haus7, 4930503E14Rik, Esf1, Atg7, Mrps15,
Anapc1, Foxg1, Mrm2, Zfp984, Dmac1, Trappc11, Srpra, Huwe1, Sco1, Orc1, Nfyb, Foxred1, Rpp40, Smc4, Septin7, Tedc2, Tomm70a, Brf1, Ckap5, Gtf2f1, Prkrip1, Snrnp35, Micu1, H2ac13, Nudc,
Rpain, Nup107, Dcp1a, Slc35a3, Mrps5, Hus1, Abhd11, Ascc3, Mrpl36, Ptar1, H2ac6, Cstf3, Ndufa10, Lars1, Nfya, Riok2, Dimt1, Slc39a7, Washc4, Mrpl51, Mrps9, Nus1, Srp54c, Ndufb5, Ints8,
Ilf2, Kat5, Coq2, Prpf40a, Gabpb1, Rps10, Vps33a, Emc6, Nsl1, Bard1, Mrpl42, Med6, Tfip11, Ubap1, Ttc1, Eif3g, Pdss2, Taf6, Cdca5, Kpna2, Fdxr, Lig1, Toe1, Nup188, Sdhaf2,
H2ac4, Anapc5, Atp6v1c1, Eif3f, Mrps34, Btaf1, Osbp, Rnf20, Mrpl27, Rpf1, Rnaseh2b, Ccdc86, Apex2, Pstk, Mrpl49, Lin52, Lrrc8a, Gnl3, Eef1g, Mrps18b, Ndufb4, Prkar1a, Vmn1r260, Vmn1r249, Nrde2,
Tecr, Sp1, Rsl1d1, Trim37, Ttk, Vrk1, Trmt5, Pet117, Ercc3, Nup133, Ap2m1, Utp11, Ddx3x, Srrt, C1qbp, Faf2, Hyou1, Actr8, Krtap10-4, Mrpl14, Zfp871, Mrps28, Rex2, Vma22, Snrnp70,
Lsm5, Emc8, Tra2b, Ppie, Uqcrq, Speer4e2, Tmed10, Kif20a, Cog6, Pola1, Tbcb, Dis3l, Noazfp, Tab2, Copb2, Eif3e, Seh1l, Kdm1a, Sap18, Sap18b, Mrps31, Atmin, Traf6, Cdc5l, Mon2,
H2ax, Ppp6r3, Cul5, Vps37a, Sympk, Exoc1, H4c12, Rps12, Eif4enif1, Isy1, Chmp2a, Ndufaf7, Abhd13, Dph2, Ptdss1, Cwc22, Ndufaf1, Tgif1, Gtf3c6, Dcps, Med16, Mterf4, Med10, Med4, Vezf1,
Tipin, Washc5, Hccs, Tfb2m, Vps72, Wdr7, Usp37, Ncaph2, Rrp7a, Med27, Dnajc24, Atp6v1h, Gtf2a1, Orc2, Med17, Phax, Ddx28, Urod, Sart3, Atp2a2, Cox7b, Chchd2, Flcn, Thoc5, Rab11a,
Rrm2, Lamtor3, Mis18bp1, Srbd1, Vmn1r253, Vmn1r243, Slc25a22, Slc30a9, Scaf4, Shmt2, Pdss1, Lias, Ube2f, Exoc3, Rpp25l, Pitrm1, Dhx38, Sec14l1, Runx3, Tubgcp5, Pmf1, Ndufa5, Tsen2, Rtf1, Tfam,
Mrps18c, Opa1, Mgat1, Pnn, Tap2, Mrps18a, Msl1, Chd8, Hace1, Ppp1r2, Smarca5, Snapc3, Erich6, Rabgef1, Taf11, H2ac10, Vezt, Polr1e, Cdc73, Defa28, Lig4, Ltv1, Pus3, Dnajc8, Mrps23,
Mpdu1, Mpv17l2, Fdft1, Metap2, Pop4, Ipmk, Ipo9, Utp20, Ndufa11, Eaf1, Haus4, Xrn1, Dnmt1, Wapl, Timmdc1, Copg1, Polr1d, Hypk, Ndufb7, Cul2, Crls1, Dicer1, Trmt6, Tada2a, Sem1,
Vps41, Zfp385c, Atp6v0e, Supt4a, Tada1, Copz1, Syf2, Mllt1, Cd2bp2, Haus2, Srp68, Atp6v1f, Ell, Clpx, Mrpl9, Mtif3, Ssb, Usp7, Cfdp1, Clns1a, Sfpq, Pcf11, Prpf38a, Iws1, Cox5b,
Rab1b, Zfp998, Map3k7, Znhit3, Mrpl44, Sec23b, Dda1, Zw10, Tbk1, Med19, Wbp11, Mnt, Emc3, Cenpw, Rbm15, Rpap1, Ndufb8, Polr3d, Atp6v0d1, Gadd45gip1, Senp6, Arfrp1, Terf2, Nop10, Uqcc2,
Kntc1, Flad1, Rnf8, 2310011J03Rik, H2bc22, Mphosph10, Hapstr1, Drap1, Dbf4, Bptf, Zbtb7a, Snip1, H2aj, Zfp997, Slc25a1, Cyrib, Snw1, Msmo1, Rab14, Pno1, Nkap, Fam50b, Cdk11b, E2f4, Lss,
Ccdc59, Sel1l, Ppp3r1, Mkrn2, Gml, Fignl1, Hnrnpab, Arih2, Pcbp1, Tmem161b, Rnf4, Tsr1, Exoc7, Mzt1, Vps18, Tubgcp4, Pds5a, Tubb4b, Fnta, Anapc4, Xpr1, Haus3, Aurkaip1, Ndufa9, Armh3,
Cpsf1, Rab1a, Ythdc1, Txnrd1, Gm14325, Zmat5, Usp36, Rpl36al, Gm3604, Trp53rka, Derl2, Atp5pb, Pisd, Srd5a3, Cenpu, Ppp1r11, Rbm14, Mepce, Ak6, Rer1, Coa4, Skp2, Cab39, Tacc3, Ino80,
Actg2, Mrps22, Wdr59, Exoc2, Cenpa, Ndufv2, Pias1, Ecd, Slc7a6os, Ppme1, Hmgcr, Zc3h18, Ep400, Zfp207, Ddx31, Polr3f, Cog2, Gm14326, Taf8, Tdpoz4, Gnl3l, Ercc6l, Atp5f1e, Taf1b, Gdi2,
Hectd1, Gm10665, Gm10670, Fam193b, Tbp, Chchd4, Wnk1, Tmem126b, Ndufs3, Timm10, Mtfmt, Efs, Gabpa, Rnf168, Eif4e2, Cyb5r4, Osbpl9, Chmp5, Zfp706, Atg3, Cwf19l2, Mogs, Cand1, Leng1, Tsen15,
Eif3h, Fech, H2ac20, Tcstv2c, Mrto4, Stag2, Cks1b, Eif5b, Mrps10, Sprtn, Zwilch, Defa21, Clspn, Hlcs, Pex7, Fip1l1, H4c16, Cenpq, Sp140l1, Gtpbp8, Cript, Ints10, Zranb3, Clasrp, Zfp971,
Polr3gl, Med29, Med7, Mtcl1, Arih1, Cul1, Gbf1, Coq4, Taf9, Med30, Tmed2, Kat6a, Kdm6b, Scgb1b7, Scgb1b29, Atg5, Nucleolin, Hikeshi, Rpa2, Btbd35f23, Ppia, F8a, Mybbp1a, Son, Tdpoz7,
Tdpoz5, Fxn, Sap130, Polq, Dcaf7, Acly, Cpsf6, Krtap5-3, Rps6ka1, Rab10, Pik3c3, Stx4a, Pomp, Gfi1b, Lrpprc, Mrpl35, Pagr1a, Brca2, Mrpl19, Taf5l, Icmt, Armc5, Unc45a, Kif5a, Far1,
Krtap10-31, Taf3, Dnajc9, Aagab, Sec61b, Usp9x, Atxn10, Defa26, Sik3, Ankrd40, H2bc14, Bcas2, Mrpl32, Gm14496, Tmem242, Ei24, Kif2c, Prepl, Drosha, Isca2, Fbxo42, Srp54b, Pfdn5, Rgl3, Rpn2,
Cep43, Gak, Ganab, Picalm, Mup6, Ube2v2, Orc6, Trir, Acd, Lce1i, Paf1, Pikfyve, Dhx16, Krtap10-24, Hdgfl1, Cs, Sphk2, Srp9, Dnajc2, Ppp4r3b, Gtf3c4, Optn, Ctdp1, Idi1, Mrps17,
Usp16, Jak1, Yme1l1, Defa25, Gle1, Sgf29, Cited2, Exoc4, Rpap3, Gcsh, Srrm1, Cox16, Knl1, Emc7, Speer4a1, Zfp236, Lrfn3, Usp22, Nras, Otud5, Srprb, Thoc7, Vps53, Mrpl24, Pptc7,
Gosr1, Btf3, Med1, Cnot4, Use1, Eed, Edc3, H2bc4, Wdr20, Ezh2, Ndufb6, Coxfa4, Med28, Ndufa6, Snrpa, Spin2d, Heatr3, Uqcrfs1, Dnaaf5, Nrip1, Tbc1d14, Aar2, Nol8, Rbm27, Gtf3a,
Spi1, Etv5, Ctnnbl1, Rnf10, Mthfd2, Stx18, Nup98, B4galt1, Rbmxl1, Adnp, Zfp622, Cdk5rap2, Snrpb2, Wdr73, Lsm12, Cog3, Prpf18, Vmn1r245, Vmn1r255, Ndufc1, Mcm10, Papola, Ccdc12, Clasp2, Nup93,
Ythdf2, Thoc1, Galnt15, Cbx3, Hmgxb3, Gosr2, Rabl3, Wdr70, Pex2, Nup54, Trim33, Ctdspl2, Alyreffm4, Alyreffm9, Eipr1, Vps13d, Vps36, Hnrnpd, Timm22, Strip1, Mrm3, Rnmt, Rab6a, H2bc3, Srf,
Ndc1, Syvn1, Eif3a, Defa29, Bin2, Zfpm1, Ttf1, Trp53rkb, Wasf2, Plch2, Cmpk1, Col2a1, Sephs1, Parn, Birc6, Eapp, Zbtb14, Zwint, Ppp1r12a, Zc3h3, Sbpl, Cirsr, H3f5, Madcam1, Rbfa,
Get4, Cul3, Rmp24, Arhgef7, Rcc2, Ndufb2, Dynlt1f, Ufl1, Zc3h10, Smarce1, Fzr1, Tcstv1a, Troap, Taf15, Tal1, Cox11, Gspt1, Lrriq1, Elp1, Cbfa2t3, Nsun3, Ott, Gm15085, Steep1, Khdrbs1,
Emsy, Ilf3, Rnaseh1, Olfml2a, Alg10, Cpap, Kif4, Gm7361, Cyp2d12, Atp5pf, Dnaja3, Miip, Mrpl16, H2ac18, H2ac19, Mybl2, Dgkq, H2bc27, Dynlt1a, Kidins220, Med21, Mdc1, Timm44, Dcp2, Hmgb2,
Haus8, Ear1, Taf10, Mast3, Ndst2, Hells, Itpk1, Defa40, H4c2, Zmiz1, Lce1a2, Prr12, Cog4, Mtf1, Mto1, Arid3a, Commd3, Phf1, Rilpl1, Ermp1, Cert1, Mrtfa, Ccdc77, Elp3, Foxm1,
H2ac25, Ska3, Tcf3, Ftl1, Lce1h, Hacd2, Med15, Arid4b, Bhlhe40, Srrm2, Atrip, Srebf1, Vps35, Ska1, Srp72, Srfbp1, Cog8, Gm14725, Setd5, Spice1, Ccar1, Copa, Pum1, Spring1, Bcl9,
Esco2, Smg6, Rtl5, Brms1, Smn1, Elovl1, Zc3h11a, Dclre1b, Cnot10, Gmeb2, Nwd1, Spire2, Eps15l1, Surf6, Lce1g, Agt, Armc7, Nedd1, Firrm, Dcaf8l, Sec16a, Abcf1, Nacc1, Nhs, Pde4a,
Cenpc1, Mrps26, Cers2, Eif3m, Cyp2c67, Ino80b, Sub1, Gfy, Ahctf1, Sfxn1, C2cd3, Ubp1, Alad, Cdc42bpg, Naa30, Paxip1, Cenpe, Ppp1r15b, Vps51, Bnip1, Krtap10-20, Ap1g1, Casp8ap2, Commd4, Ccdc28b,
Dctn4, AI661453, Hnrnpa1l2-ps2, Fyco1, Zscan4c, Krtap10-10, Gpbp1, Cdc42, Rrs1, Cops8, Clcn5, Bod1l, Ccdc182, Nufip1, Pex6, Crocc, Gm3415, Fam3c, Slc25a19, Cdc26, Nopchap1, Mrgbp, Mrrf, Abcc1, Zzz3,
Iqgap3, Elp6, Rictor, Traip, Tmem94, H4c1, Adam33, Zfp979, H4c3, Shbg, Zbtb40, Cdc42ep2, Creb3l1, Rbm18, Rif1, Yju2b, Pramel37, Pramel50, Tbc1d31, Pet100, Anln, Gm3402, Syne3, Baz1a, Zfp36l2,
Obscn, Sharpin, Lig3, BC005624, Dusp4, Rfc1, D830030K20Rik, Xrcc5, Tead2, Plekhg2, Speer1h, Kdm1b, Ccdc174, Diaph1, Cpsf4, 4932416K20Rik, Ckap2l, Tada2b, Zfp932, Bsg, Uvrag, Tgs1, Sec61g, Cluh, Fhdc1,
Gls, Tnfaip3, Gpkow, Tcof1, Ier2, Slc7a6, Mmadhc, Gtpbp3, Ifitm2, Ehmt2, Cacnb3, Ywhag, Fastkd5, Hexim1, Ing3, Emc4, Vkorc1l1, Rps19bp1, Gnb1, Lage3, Nol12, Mtmr3, Slmap, Msl3, Smarcd1,
Ndufaf4, Poldip2, Yy1, Dynlt1c, Dppa5a, Tnpo2, Rpap2, Zfp958, Xrcc6, Uspl1, Zfp687, Gclm, Cenph, Zfc3h1, Pex5, Zbtb24, Tab1, Map7, Grpel1, Tmem201, Dnttip2, Zfp771, Ptgdr2, Slc31a1, Ash2l,
Zfp219, Gm5460, Btbd35f10, Hgh1, Rela, Phf23, Cdc25a, Txn2, Zfp970, Zbtb35, Mlxipl, Maf1, Gse1, Pex16, Cacul1, Ttc36, Krtap5-1, Actr5, Rbsn, Atg9a, Sirt6, Zscan4f, Mrpl18, Zc3hc1, Psme3,
Krtap20-2, Eif1ax, Lamtor5, Chchd1, Taf6l, Snrnp27, Arid1a, Wipf3, Slc25a32, Gm3409, Sec31a, Nup50, Dppa1, Hnrnpl, Vcpip1, Pdcd2l, Soat2, Elp2, Hmgb3, Tns2, Prrc2a, Aen, Trappc2l, Chp1, Slc1a5,
Ddx39a, Zfp784, Atg14, Guca1b, Mphosph6, Slc3a2, Relt, Prdm10, Cox14, Slx4, Ttc14, H4c9, Lmbr1l, Prune1, Mex3c, Fibp, Pramel39-ps, Kti12, Taf1d, Nup88, Ap1s1, Pnisr, Snai1, Defa27, Xrcc1,
Ankrd37, Phc3, Daxx, Csf2rb2, Eif4g2, Cd4, Jak2, Smg9, Tfg, Alas1, Card10, Adgrb2, Gar1, Peak1, Fam20a, Brca1, Ipo5, Pdcl3, Agps, Tgds, Cdk5rap3, Nppa, Defa5, Abcf2, Mrgpra4,
Ylpm1, 5031410I06Rik, Krtap10-22, Wtap, Tmem82, Rpl22, Washc2, Gm3404, Ranbp2, Kdm8, Jcad, Fkbpl, Srpk2, Zfp991, Zfp992, G6pd2, Cald1, Lin54, Mterf3, Septin8, Slk, Pramel55, Rnaseh2c, Myo1a, Hmmr,
Spcs3, Adipor1, Cks1brt, Api5, Mif, Pramel52-ps, Asxl2, Rtraf, Ercc6, Plekhm1, Zbtb17, Rexo1, Mzt2, Slc24a1, Cdc50a, 1700020L24Rik, Srsf5, Gbp6, H2bc1, Zbtb42, Eif3k, Ncdn, Pcnt, Pgp, Carnmt1,
Chd3, Dpp7, Atxn2, Acad10, Gm5142, Cyfip1, Inpp5k, Akirin2, Srsf10, Gmnn, Atrx, Kansl2, Prcc, Chd5, Tm9sf2, Sde2, Myh11, Tle4, Rap1gap2, Pnpla6, Mtx2, Kdm4a, Gng5, Pex19, Gigyf2,
Sult2a2, Cant1, Dmap1, Mrpl50, Fam32a, Ppm1d, Dcaf15, Mall, Pik3r5, Pole3, Zfp318, Ost4, B3gnt7, Spr, Cep152, Pramel48, Rmi2, Tfpt, H2bc18, Cenatac, Sugt1, Il3ra, Pcdhga6, Wrap53, Gucy1a1,
Sall2, Brd2, Irf2, Snrpb, Pcdhb11, Krt90, Adra2c, Fsd2, Nbr1, Pan2, Tmem258, Cog1, Supt4b, Eif3j2, Eif3j1, Ice1, Fli1, Alg3, Clcn1, Sox12, Zcchc10, Stambp, Drc10, Gon4l, Rnps1,
Zfp830, Pex3, Pfkp, Ccdc81, Krtap5-2, Pias2, Cramp1, Pex1, Sh3tc2, Prmt9, Hydin, Nol4l, Dhrs7b, Tdpoz3, Nup62, Rrp15, Slc39a5, Col9a3, Gnb2, Krtap5-4, Lmod2, Rnft1, Lmnb1, Iqsec3, Creb3l2,
Ctu2, Speer3, Gm5862, Mterf1a, Cep85, B3gnt2, Glmn, Taf7, Zcchc9, Pwwp4c, Zfp628, Ccdc121rt3, Zfp345, Hoxa3, Gipc1, Gm4832, Afap1l1, H2ac12, Fermt3, Zfp995, Suclg1, Malsu1, Pramel57, 4930449I24Rik, Msantd5f2,
Pdhb, Cebpb, Uqcrh, Foxi1, Morf4l2, Krt77, Ufsp2, Micu2, Mettl1, Exoc5, Spindoc, Npat, Kcmf1, Lap3, Eri1, Ccdc93, Nsrp1, Myf6, Ramac, Zmat2, Zfat, Tubgcp6, Dennd2a, Cldn15, Ube2c,
Adra2b, Cadm4, Bnip3, Pprc1, Atf4, Pus7, Zbtb21, 2510039O18Rik, Epg5, Vbp1, Homez, Msantd5f4, Msantd5f5, Klhl29, Spata31e3, Nup153, Pakap, Ccdc137, Gpatch8, Zfp994, Dlat, Wac, Atg12, BC061237, Wscd2,
Eln, Stard7, E2f2, Hyls1, Topaz1, Alox12, Ythdf1, Alg8, Mpc1, Arhgef26, Gm2042, Ywhaz, Cdh3, Usp54, Ap1b1, Prl2c3, Prl2c4, Fth1, Med31, Timm8a1, Klk1b22, Immt, Tnfrsf14, Ube2j1, Lpcat4,
Srrm3, Eme1, Cep350, Scaf1, Tmod2, Pkn1, Nsfl1c, Ildr2, Carm1, Pag1, Fam133b, Vps33b, Spag5, Cox6a1, Mfn1, Atp2c1, Gm5591, Gli3, Mboat1, Krtap19-1, Dynlt1b, Fsaf1, Myh3, Tbc1d8, Ubap2l,
Sec63, Scd1, Itln1, Zfp831, Il12rb1, Zfp574, Parg, Mllt6, Ear12, Ear2, Ear3, Smad7, Gatad1, Dnajc21, Exoc6b, Kl, Gm10408, Nelfe, Trip12, Tapbp, Abr, Cntrob, Cyp2b10, Sqle, Dlgap3,
Chtop, Rbm25, Pogz, Gnl1, Zfp781b, Stt3a, Gm6408, Tsc22d4, Rtel1, Ddx59, Atxn2l, Dnase1l3, Tubb2a, Dntt, Dmrt2, Ehmt1, Nfyc, Slc5a11, Polr2m, Dnah10, Fbxl5, Elp5, Leng8, Gm10220, Trim44,
Coq9, Scamp3, Nckap5, Prl2c2, Foxj3, Uros, Atg101, Epn1, Zbtb7c, Apbb1ip, Llgl1, Cpt1c, Rab11b, Setd2, Prame62, Nubpl, Zfp180, Nup210, Phf20, Selenok, Repin1, Rbm7, Phldb1, Ampd2, Dync1li1,
Odr4, Krtap2-21, Pramel51, Zfp982, Adamts8, Mup5, Bicdl1, Lce1d, Msgn1, Gtf2h5, Nscme3l, Eno3, Nasp, Nsun5, Rnf112, Golt1b, Anapc13, Slx, Slbp, Cox8a, Kank3, Plekhg4, Mapk8ip2, Zfhx3, Atp6v0a1,
Ly6a, Msantd5f10, Msantd5f7, Msantd5f8, Ddx39b, Scgb2b12, Usp34, Pygo2, Asxl1, Creb5, Mycn, Mthfd1l, Ube2o, 7530416G11Rik, Nono, Neurl1a, Hnrnpa3, Hps5, Wdr4, Mefv, Mettl17, Pex13, Ybx1, Cip2a, Irx6,
Gm3317, Gm3488, Pdha1, Brap, Arhgap27, Gpnmb, Clcc1, Gm3500, Scgb1b3, Amfr, Tnfrsf25, Rbis, Cox7a2, Nlrp2, Ccdc85a, Ppard, Strap, Atp5mc2, Nol7, Baz1b, Mtss1, Caprin1, Misp, Gm5592, Irs1,
Polr2k, Lgi4, Ngrn, Rcan3, Dmrtb1, Bcl9l, Actr1a, Cnot2, Col11a2, Bet1, Cep97, 2310061I04Rik, Stk38l, Arhgef1, Spn, Mus81, Bloc1s2, Ubxn6, Tada3, Plec, Chm, U2surp, Stmn1, Rnf121, Asgr1,
Alg6, Slc14a2, Dyrk1a, Slc25a10, Gm5409, Crybg2, Raver1, Sgip1, Thoc6, Bltp2, Capn15, Wipf1, Zfp148, Nfkb2, Ticam1, Tma7, Lce1k, Cks2, Casc3, R3hcc1, Bclaf1, Magel2, Zdhhc18, Vps35l, Mbd6,
Camsap3, Zc3h8, Pcnx3, Phlpp1, Tsc22d2, Rbm48, Fis1, Palb2, Ciapin1, Arhgef39, Atg10, Keap1, Rnft2, Defa38, Pex10, Krtap4-1, Tead3, Slc45a4, Pramel34, Ap3s1, Arhgap10, Klhdc4, Cic, Mpnd, Sin3b,
Zfp648, Prr36, Fancm, Lurap1l, Mfn2, Trappc13, Ckap2, Impa2, Xlr4c, Zbbx, Eif4b, Slc5a10, Itpka, Ralgapb, Defa22, Pitpnm3, Krtap5-5, Hic1, Psenen, Tox2, Lypd5, Casp8, Cwc25, Nom1, Ralb,
Arhgap23, Ccdc97, Crtc1, Islr2, Nop14, Spcs2, Mchr1, Tmem147, Timcc, Ube2v1, Ppp4r3a, Cracdl, Adcy6, Oaz3, Gpr153, Rbck1, Cdk12, Nktr, Wrap73, Gm1993, Hirip3, Upf2, Eif4g3, Gm9376, Lhx8,
Taf12, Col7a1, Enah, Map3k4, Ier5l, Csf2rb, Ppfia3, Krtap4-22, Ywhaq, Dglucy, Ankfy1, Agap2, Thsd1, Ccnb2, Semp2l2b, Agpat3, Tnip1, Zc3h7a, Rprd2, Acp4, Prr13, Cd276, Npffr1, Tiparp, Pramel14,
Lyl1, Alg5, Lhpp, Hmbs, Srek1, Defa39, Gm5885, Smpd1, Hdlbp, Ptprg, Raly, Marco, Atg16l1, Gm6370, Ugt1a1, Rhox3h, Gpr101, Brpf3, Gigyf1, Naaladl1, Mapre1, C2cd2l, Pfkm, Caml, Prss3l,
Traf3ip2, Pias4, Mknk1, Rbms3, Ss18, Foxd4, Syngr4, Tcf12, 1700030J22Rik, Prkcsh, Nudt5, Mcl1, Ccdc22, Anp32e, Psd, Cwc15, Lad1, 1700071K01Rik, Zbtb4, Ulk2, Rsrc2, Xlr4a, Slc35g3, Tti2, Dip2a,
Fgd1, Cfap53, Nmt1, Cd72, Nup35, Mroh2a, Dnah2, Ube2k, Golph3, Rbbp8, Orai2, Cd300lf, Klk10, Mlst8, Unc45b, Unc13a, Eif4a3l1, Gm5148, Krtap2-20, Scd3, Art5, Pnrc2, Map1s, Emilin1, Stra6,
Rec8, Pigo, Ssxb9, Pura, Fbxo31, Map4k4, Ube4b, Ywhab, Prpf4b, Apol11b, Adarb1, Dscc1, Tm7sf3, Padi4, Plcb2, Ppox, Cdc42ep1, Casz1, Zfp521, Lztr1, Nat9, Herc3, Arhgap11a, Srpk1, 9030619P08Rik,
Lce1c, Zbtb8a, Igf1r, Zcchc14, Xlr4b, Evi2b, Evi2, Atl2, Cyp11b2, Zfp217, BC048507, Man1c1, Ptpn1, Pex14, Vgf, Hivep2, Etnk2, Hsp90b1, Rmi1, Prdm15, Kcnn1, Mcph1, Szrd1, Abl1, Rheb,
Tmem91, Tgfbr1, Krtap4-8, Zfp407, Jund, Tmem209, Mbip, Cdh11, Grk2, Ugt1a7c, Cdkn2aip, Cep44, Ffar1, Krt71, Mmp27, Obox2, Piezo1, Bdp1, Trim11, Ptpn5, Rnf220, Pkd2, Msl2, Vps4b, Ccdc121rt2,
Cchcr1, Tbxa2r, Ankrd6, Vwa5a, Ddah2, Slc6a12, Exoc3l, Cadps, Klk1b5, Zbtb22, Itga10, Als2cl, Ltn1, Ipo4, Shpk, C87436, Tcstv7a, Krtap6-5, Gipc2, Tubal3, Neu3, Washc1, Plppr2, Zfpl1, Draxin,
Scgb2b2, C2cd5, Hdac8, Nr4a1, Msantd5f1, Selenop, Apob, Mrgpre, Kif27, Hrc, Tmem79, Irx5, Cyp2c55, Hnrnph2, Slc9a7, Smim48, H2-K1, Nmnat1, Pik3r2, Nr1h2, Zdhhc5, Ramacl, Gsdmcl1, Ifna1, Pim2,
Vasp, Chrna2, Spats2, Chtf8, Grid2ip, Gabre, Ighmbp2, Ankle1, Hoxb2, Gucy1a2, Rcor1, Heatr5b, Unk, Pacsin3, Hs3st6, Cul4b, Adss2, Usp20, Jmy, Chgb, Acsf3, Rnf225, Sox30, Zfp516, Smpd3,
Secisbp2, Mx1, Caskin1, Ell2, Nedd4l, Tulp1, Suco, Lipo1, Sgpl1, Plvap, Pde1b, Cilp, Irx2, Spns1, Col23a1, Foxa3, Mims1, Obox1, Slc4a11, Lmod1, Matr3, Sfswap, Dvl3, Gm904, Nphp1,
Prdx1, Dnah17, Ccdc40, Cpox, Fubp1, Mta1, Cog5, Klf1, Ppp6r1, Hsd3b8, Foxp4, Arhgap22, Vmn2r-ps158, Msantd5f3, Acin1, Vipas39, Xlr5c, Lpcat3, Trappc10, Naca, Emc2, Cep95, Kcnq5, Aprt, Fam53c,
Lce3f, Cops7a, Fbxl4, Nfil3, Vac14, Kmt2e, Defa41, Slf2, Atf6b, Klf7, Nrdc, Krtcap2, Slc43a3, Plekhg5, Cd68, Mmachc, Scgb1b19, Rtn4rl2, Mplkip, Stat5b, Gpr45, Atp5mk, Elmo3, Smg1, Tlk2,
Ccnc, Klb, Unc80, Rims1, Lce3d, Arl6ip4, Star, Ppp1r9b, Flt3, Fastk, Slc25a5, Ccdc88b, Sun2, Pcdhb12, Foxn4, Mterf1b, N4bp2, Ear10, Cyp2c68, Foxk2, Arl6ip6, Rabgap1, Ctnnd2, Tmf1, Defa30,
Gm6034, Prdm2, Pcgf6, Osbpl6, Plekhf1, Fhod1, Haspin, Zfp513, Ddr1, Glyr1, Sgms1, Was, Med13l, Kdelr2, Ccdc157, Gucy2e, Mdga1, AY761185, Kdm5c, Zeb2, Tbrg1, Brd1, Lrrc4b, Sv2a, Ncbp3,
Ccer2, Fitm2, Atp2a3, Vps54, Gata1, Zfp931, Bicra, Taco1, Adam2, Lin37, Kmt5b, Krtap4-25, Ermardl2, Liat1, Rad23a, Cdyl2, Krtap4-13, Myl6, Sapcd1, Glis3, Foxb1, Atp9b, Wdr27, Mocs3, Map1lc3b,
Slc16a13, Tmem70, Oaz1, Arid3b, Defa6, Defa24, Gh, Nrm, Mecom, Fdx1, Dlg5, Irx3, Blcap, Yap1, Bsn, Rbm42, Casr, Ifnl2, Serf2, Tsr3, Smarca4, Ccdc70, Zfp719, Plekhh2, Bdh1,
Rasl2-9, Csnk2a2, Try4, Ptprn2, Adamtsl4, Cd248, Smad6, Mypn, Arhgap30, Zfp362, Obox5, Mpp3, Rhox2b, Rev3l, Ifna6, Slc25a46, Tmem115, Cx3cr1, Kcnn2, Hgfac, Gm13287, Akap1, Kat14, Ttc22, Gm15455,
Zfp358, Rgl2, Tmem132c, Mageb2, Metap1, Ogfod1, Scgb2b20, Mdh2, Cyp2c23, Msln, Rnf152, Asb16, Tcstv5a, Pnlip, Trpm6, Tbc1d5, Kmt2b, Mafa, Drd5, Ppp3ca, Gtpbp6, Piwil4, Ufc1, Wiz, Ly75,
Blm, Slc71a2, Rad51b, Ubc, Mroh1, Slc6a7, Foxp1, Slc38a8, Alyref2, C1galt1c1, Mmrn2, Fezf2, Prmt6, Myo9b, Krt9, Trim46, Arhgap39, Atxn7l1, Hira, Ecm2, Tert, Tbc1d22b, Saa2, Tmem164, Pknox1,
Mucl2, Psors1c2, Nup58, Cux1, Inip, Hivep3, Spns3, Extl1, Slx9, Thop1, Myrf, Rnf157, Clcn6, Slc25a35, Cdk10, Prss1, Prrt4, Nisch, Sytl4, Gch1, Pclaf, Dot1l, Fam204a, Nynrin, Slc49a4,
Atxn1, Hsd17b2, Dbh, Lmna, Ccdc85b, Arid3c, Tax1bp1, Ushbp1, Bloc1s1, Jrk, Syt2, Chrac1, Vma12, Zfp937, Catspere2, Zfp703, Mrgpra2a, Nox3, Zfp598, Plk3, Bdkrb1, Cyp2c69, Amd2, Amd1, Ak5,
Smim26, Ikbkb, Slc38a4, Atf7, Znhit6, Rhbdd2, Gpr31b, Ssxb3, Gm5901, Grik4, Tmem167, Galnt6, Smndc1, Mapk1ip1l, Trim27, Usp15, Slirp, Pdcl, Slc22a6, Adgrl1, Fbxo3, Nr4a2, Mettl18, Ppp1cc, Krtap12-21,
Ccm2, Hnrnpa1, Tril, Idi2, Zfp106, Elp4, Zfp652, Kmt2a, Cpne7, Ino80d, Zcchc18, Oog1, Ip6k1, H1f2, Ucp3, Rffl, Rbm4, Tmem119, Grin3b, 1700067P10Rik, Pex12, Psmd8, D630003M21Rik, Defa34, Aplp1,
Prkaa1, Cbarp, Afap1, Krt36, Smug1, Card14, Zfp456, Ppp1r14b, Mycbpap
